Gene set: Markers Present In SMC Myl9 Smooth Muscle Cells PMID26727548
Species: Mus musculus
Database: Enrichr library HDSigDB Mouse 2021
Study: PMID:26727548
Set type: gene signatures collected for Huntington's disease research
Resource: https://www.hdinhd.org/

Genes (21):
- P2ry14 (purinergic receptor P2Y, G-protein coupled, 14)
- Slc38a11 (solute carrier family 38, member 11)
- Pglyrp1 (peptidoglycan recognition protein 1)
- Gper1 (G protein-coupled estrogen receptor 1)
- Fli1 (Fli1 proto-oncogene, ETS transcription factor)
- Serping1 (serine (or cysteine) peptidase inhibitor, clade G, member 1)
- Cnn2 (calponin 2)
- Gprc5c (G protein-coupled receptor, family C, group 5, member C)
- Casq2 (calsequestrin 2)
- Bgn (biglycan)
- Nupr1 (nuclear protein transcription regulator 1)
- Flt1 (FMS-like tyrosine kinase 1)
- Cald1 (caldesmon 1)
- Ahnak (AHNAK nucleoprotein)
- Ifitm1 (interferon induced transmembrane protein 1)
- Higd1b (HIG1 domain family, member 1B)
- Mylk (myosin, light polypeptide kinase)
- Nid1 (nidogen 1)
- Vtn (vitronectin)
- Pcolce (procollagen C-endopeptidase enhancer protein)
- Sparc (secreted acidic cysteine rich glycoprotein)
